# CPC011 A375 6H-epirubicin hydrochloride-10.0

Organism: Homo sapiens
Source: Enrichr library LINCS L1000 Chem Pert
Set type: genes differentially expressed after treatment with a drug or compound
Resource: https://clue.io/

Up-regulated or higher (32):
- AKAP13 (A-kinase anchoring protein 13)
- SEC63 (SEC63 protein translocation regulator)
- CENPN (centromere protein N)
- CDO1 (cysteine dioxygenase type 1)
- APOC4 (apolipoprotein C4)
- CYP1A2 (cytochrome P450 family 1 subfamily A member 2)
- PPFIBP2 (PPFIB scaffold protein 2)
- RRN3 (RNA polymerase I transcription factor RRN3)
- HBS1L (HBS1 like translational GTPase)
- OLFML2B (olfactomedin like 2B)
- DECR2 (2,4-dienoyl-CoA reductase 2)
- DPT (dermatopontin)
- GPER1 (G protein-coupled estrogen receptor 1)
- CDH6 (cadherin 6)
- MRPL24 (mitochondrial ribosomal protein L24)
- ALDOC (aldolase, fructose-bisphosphate C)
- HFE (homeostatic iron regulator)
- FERMT2 (FERM domain containing kindlin 2)
- BLTP1 (bridge-like lipid transfer protein family member 1)
- CHCHD7 (coiled-coil-helix-coiled-coil-helix domain containing 7)
- ZNF821 (zinc finger protein 821)
- PPIA (peptidylprolyl isomerase A)
- TM4SF1 (transmembrane 4 L six family member 1)
- CBLL1 (Cbl proto-oncogene like 1)
- C6orf62 (chromosome 6 open reading frame 62)
- NPAS1 (neuronal PAS domain protein 1)
- DNASE2 (deoxyribonuclease 2, lysosomal)
- BCL6 (BCL6 transcription repressor)
- DYNC1LI2 (dynein cytoplasmic 1 light intermediate chain 2)
- P2RY2 (purinergic receptor P2Y2)
- KIF22 (kinesin family member 22)
- ITGA7 (integrin subunit alpha 7)

Down-regulated or lower (95):
SKIC2, JMJD6, RAB11FIP2, ANKRA2, TDRD3, HINT1, IPO9, CENPC, AASS, MAPKAPK2, CRTAP, FUT3, GNPDA1, CAPG, SFN, KLHL21, EML3, HFE, KAT6A, BCR, BNC1, ZSCAN12, STAT3, NUS1P3, NREP,
CCHCR1, HIKESHI, JPT2, FUBP3, CASP10, COPS8, AIP, CARMIL1, DNAL4, IGHM, CYP3A43, ARL4D, ZNF783, SH3BP5, ZNF586, OXA1L, RECK, EXTL3, CYLD, ICAM1, ACAA1, DICER1, ARPC2, FGA, AMDHD2,
DMAC2L, DOC2B, AUP1, BPI, MELK, APEH, XPNPEP1, KIF14, ABCA5, ZNHIT6, DNAJC1, TMCO1, LPGAT1, ADH5, NNT, HSPH1, JADE2, COPS7B, ZNF79, DCAF8, BSPRY, DPP6, HDAC6, ABCF1, ITGB3BP,
ATP6V1C1, DPT, SPEN, CD59, FNBP1, CA4, TP53BP1, MAP2K5, HDGFL3, DNAI2, CASP3, CHD7, POP4, UFM1, ZNHIT2, CALU, RHOV, ALX3, GULP1, ATXN7L1
